Set: BRD-K15616905_-666_A375_6.0_h_10.0_um
Species: Homo sapiens
Database: Harmonizome dataset LINCS L1000 CMAP Signatures of Differentially Expressed Genes for Small Molecules
Set type: small molecule perturbation
Association: gene-small molecule associations by differential expression of gene following small molecule perturbation
Measurement: gene expression by L1000 assay

Increased expression (73):
ATF3, CEBPG, MTHFD2, OGT, ANXA10, SLC38A2, CEBPB, JAG1, STC2, APBB2, EIF5, CLIC4, NIBAN1, ATF4, PHLDA1, EPRS1, CTH, LY96, TRIB3, PSAT1, 1060P11.3, CHAC1, INHBE, SHMT2, MYC,
PMAIP1, KRT14, ASNS, CARS1, LARP6, BCAT1, ASS1, GFPT1, XBP1, DDIT4, ITM2A, GARS1, UPP1, CD55, WARS1, SARS1, IFRD1, DEPP1, YARS1, COL8A2, MAFF, FLI1, KRT18, ANXA1, AARS1,
DOK5, FHL1, PTPRO, FN1, DDIT3, CD52, ANKRD11, RNASE4, NPC1, MARS1, SLC7A1, PHGDH, FHL2, XIST, TFF3, CHIC2, GADD45B, GADD45A, MAP1LC3B, GATA3, ARHGEF2, CBS, SULF1

Decreased expression (33):
- DDX3Y (DEAD-box helicase 3 Y-linked)
- MRPS2 (mitochondrial ribosomal protein S2)
- ID3 (inhibitor of DNA binding 3)
- QDPR (quinoid dihydropteridine reductase)
- ID1 (inhibitor of DNA binding 1)
- NR2F2 (nuclear receptor subfamily 2 group F member 2)
- MLLT11 (MLLT11 transcription factor 7 cofactor)
- CSGALNACT1 (chondroitin sulfate N-acetylgalactosaminyltransferase 1)
- MSH6 (mutS homolog 6)
- CCNF (cyclin F)
- RPS4Y1 (ribosomal protein S4 Y-linked 1)
- EMP3 (epithelial membrane protein 3 (MAM blood group))
- TGFBI (transforming growth factor beta induced)
- ARL6IP5 (ARF like GTPase 6 interacting protein 5)
- AMACR (alpha-methylacyl-CoA racemase)
- TARBP1 (tRNA guanosine 2 -O-methyltransferase TARBP1)
- BAG3 (BAG cochaperone 3)
- ATP6V0E2 (ATPase H+ transporting V0 subunit e2)
- PLK1 (polo like kinase 1)
- ZMYND8 (zinc finger MYND-type containing 8)
- NUP62 (nucleoporin 62)
- NETO2 (neuropilin and tolloid like 2)
- LAPTM4B (lysosomal protein transmembrane 4 beta)
- PGAM1 (phosphoglycerate mutase 1)
- AURKA (aurora kinase A)
- GPNMB (glycoprotein nmb)
- CBR1 (carbonyl reductase 1)
- MARCKS (myristoylated alanine rich protein kinase C substrate)
- AKAP8 (A-kinase anchoring protein 8)
- MXRA7 (matrix remodeling associated 7)
- HOXA5 (homeobox A5)
- KIF20A (kinesin family member 20A)
- NME4 (NME/NM23 nucleoside diphosphate kinase 4)
